# PPP2R2A

Organism: Homo sapiens
Source: Harmonizome dataset LINCS L1000 CMAP CRISPR Knockout Consensus Signatures
Set type: gene perturbation
Association: gene-gene associations by differential expression of gene A following perturbation of gene B
Measurement: gene expression by L1000 assay

protein phosphatase 2, regulatory subunit B, alpha. The product of this gene belongs to the phosphatase 2 regulatory subunit B family. Protein phosphatase 2 is one of the four major Ser/Thr phosphatases, and it is implicated in the negative control of cell growth and division. It consists of a common heteromeric core enzyme, which is composed of a catalytic subunit and a constant regulatory subunit, that associates with a variety of regulatory subunits. The B regulatory subunit might modulate substrate selectivity and catalytic activity. This gene encodes an alpha isoform of the regulatory subunit B55 subfamily. Alternatively spliced transcript variants have been described. [provided by RefSeq, Apr 2010] (NCBI Entrez Gene Database, 5520)

Increased expression (249):
LTF, KYNU, ZNF589, NTS, ITM2A, RGS10, CAV1, TPM2, CAV2, ABCG2, SRPX, PEG3, APOC1, NEFH, SLC25A46, TFPI, PIR, CAMK2N1, PLGRKT, ARHGAP29, PBX1, GNG11, GUCY2C, OLFM1, C1orf115,
GREB1, NQO2, SELENOW, MYBPC1, SRGN, ZEB1, WNT5A, NAV3, TBC1D9, GULP1, LY96, TNNT1, CTSH, SCGB2A1, GRB14, MEF2C, AK4, SCGB1D2, TGFB1I1, PDLIM3, GSDME, NXT2, IGFBP4, RNASE6, SRC,
SHTN1, IL15, SERPINB9, CRIP1, PDE4B, PODXL, TTN, ZBTB18, SAMSN1, FRS2, NRN1, RDX, BIRC3, BID, APOBEC3G, NNMT, BCHE, SMS, TGM2, STEAP1, PDP1, DES, TBC1D8, HTATIP2, HSPB8,
PRAME, CYBRD1, TMSB15A, SLC7A11, MOCOS, AXL, IGFBP1, POPDC3, EEF1A2, GPR183, CCR7, DEPTOR, AKAP12, HHEX, PRKAR2B, GTPBP8, TM4SF4, MMD, TBC1D4, CITED2, ELOVL5, DLEU1, ZNF532, CCDC85B, PDZK1,
PLA1A, RSL24D1, IGF2BP3, NELL1, IRS1, PSPH, PRKACB, NVL, DNAJB4, NANOG, ADSL, CCK, NR2F1, CD2, GPX1, HS3ST1, ARG1, LBH, GSTO1, NUP37, WWTR1, MAGEA3, LGMN, CCNB1IP1, CHI3L2,
FCER1A, ACTR6, AMIGO2, TFAP2C, MAOB, SNX10, ZBTB35, EPHX1, NQO1, TM4SF20, COL4A5, ARID4A, RPS6KA2, RB1, BIN1, NHS, AP1S2, MTARC2, DLK1, BCAT1, BCL2A1, SAMM50, MYH2, AKAP7, CD200,
ATXN10, OGFRL1, SLN, COL18A1, FADS1, HSPB6, DRC9, MAD2L1, TMEM126B, HMGA1, RPS4Y1, TNNC2, TBC1D15, GATM, SORD, AADAC, CPB1, ROR1, MRPL48, RTN2, NDUFB5, TFR2, ECI2, VNN1, ARMCX6,
COMMD10, SERPINA3, PJA2, NKX3-1, LPAR6, CRIPT, EMX2, APOO, ABHD10, GYPC, RBX1, ARHGAP6, MYL1, ITGB3BP, SNHG32, NT5E, DIRAS3, EVI2A, GMFB, SDHAF3, SUB1, ITGAE, NID2, PLAAT3, TMEM158,
BDNF, SELL, RAMP1, SACS, ADPRM, HDAC9, VEGFC, GCFC2, SERPINF1, ZNF580, SIDT1, CXCL9, HP, DHRS3, AKR1C3, BAG2, BEX4, PACSIN3, AZGP1, DHTKD1, GYG1, SMPX, TTK, AKR1B1, COL15A1,
SCGB2A2, RAB33A, COMMD3, NIPSNAP2, CLU, GAS1, NUSAP1, P3H2, PAK1IP1, GMFG, SLC3A1, GPN3, PDE8B, PTGER3, ABCC4, ADH5, CD48, CD86, NSL1, STOML2, POLR1D, PCLAF, RXYLT1, KMO

Decreased expression (250):
GNAS, CEACAM5, CXCL14, SPINK1, OLFM4, SIRT3, KRT14, IFITM1, PRDX2, CEACAM6, CHI3L1, DSP, NFATC3, FGFBP1, PCP4, SPRR1B, CEACAM7, INHBA, S100A2, SORL1, TIMP3, KRT6A, SPINK4, SERPINB5, ITGBL1,
REG3A, COMP, KLF5, STK10, ASS1, IFITM3, MMP3, TRIM29, SLC12A2, APLP2, MUC2, XYLT1, KRT6B, CTSK, S100A14, POU2AF1, SMAD7, EPHB2, MT1E, GAREM1, BMP2, SV2C, TUBB4B, SPRR1A, PELI1,
H1-0, AUTS2, FXYD3, PENK, IGFBP5, PTPRN2, TAC1, SDC1, PDGFD, KRT19, IFITM2, DACH1, CPE, STK38, KRT20, ZMIZ1, PTPRD, ARHGEF40, S100A10, GLS, GALNT3, JCHAIN, SLC2A10, CLCA1, TLE4,
TJP2, POSTN, EMP1, PI3, DYNLL1, PLEKHB1, OSBPL10, ITGA6, HSPA1A, ADIPOR2, TLCD3A, IFI6, LGR5, TXNIP, MAB21L2, KRT16, LPIN1, U2AF1, COL2A1, PPIF, CHD4, TUBB2B, LRPAP1, MAEA, ZNF160,
CADM1, TENT5A, KRT5, CLDN3, ADD3, ATP10B, PROM1, EGFL6, PKP1, DUOX2, ITM2C, SLBP, REG1A, MMP1, S100A8, DIAPH1, ATP9A, FBLN2, TPBG, TMEM176B, PLEKHM1, ECM1, NEAT1, HAUS2, NOX1,
OSBPL2, S100P, SYBU, MBOAT2, DSG3, FARP1, SERPINA1, CRYBG1, LAMB3, CD9, INPP5A, SH3BGRL3, S100A4, NPTN, MAP7, SMAGP, CASP2, GSTT1, LYZ, NDE1, DEFA6, MMP2, SLC39A8, GPRC5A, HBEGF,
GPX2, LAMP1, BMP7, CTSE, RETREG2, FBXW7, SLC6A14, TUFT1, ABHD2, LPCAT1, CCND2, PIM1, CDKN1B, SPON1, CRABP2, SPRR2B, MCTP2, WIPI1, MFAP4, PPFIA1, ATP8B1, FBXO2, COL11A1, SMARCC2, TPD52L2,
PLXND1, FEZ1, IL1B, CEL, COL9A3, TNFRSF10B, AOC1, INAVA, UBE3C, CLTB, LAMC2, KLK12, IL1RN, UPP1, STXBP1, RPN2, HSPA2, GAS7, CORO2B, NPIPB3, NDUFV1, CTSA, TIMP1, LGALS4, ZNF721,
SOX4, ACAA2, MMP7, ZNF611, PEG10, CNPY2, TFF3, PLA2G2A, SLIT2, TBX2, SLCO4A1, LPIN2, B4GALT5, ANKS1A, HLA-B, IFI30, NELFCD, ERBB3, RTN4, CTSD, DNAJC12, DUSP7, KRT17, NOTCH1, EIF2AK3,
STX3, AP3D1, CEMIP2, TTC39A, RRAGC, MT1H, MYBL1, PRSS3, SFTPB, SFN, MEOX2, AURKB, SYT11, AMACR, AHCYL2, MAPRE2, AREG, PTGDR, CDH17, NDRG1, TLK2, TUBB3, FMOD, IL13RA2, SDHA

Link: https://ncbi.nlm.nih.gov/gene/5520
